# BRD-K30849099_-666_VCAP_24.0_h_10.0_um

Organism: Homo sapiens
Source: Harmonizome dataset LINCS L1000 CMAP Signatures of Differentially Expressed Genes for Small Molecules
Set type: small molecule perturbation
Association: gene-small molecule associations by differential expression of gene following small molecule perturbation
Measurement: gene expression by L1000 assay

Increased expression (64):
- 1060P11.3
- ADM (adrenomedullin)
- APOBEC3B (apolipoprotein B mRNA editing enzyme catalytic subunit 3B)
- ASPM (assembly factor for spindle microtubules)
- ATP11B (ATPase phospholipid transporting 11B (putative))
- AURKA (aurora kinase A)
- BIRC5 (baculoviral IAP repeat containing 5)
- BUB1 (BUB1 mitotic checkpoint serine/threonine kinase)
- CCNA2 (cyclin A2)
- CCNB2 (cyclin B2)
- CCNF (cyclin F)
- CD24 (CD24 molecule)
- CDC25B (cell division cycle 25B)
- CDCA8 (cell division cycle associated 8)
- CENPA (centromere protein A)
- CENPF (centromere protein F)
- CGA (glycoprotein hormones, alpha polypeptide)
- CIT (citron rho-interacting serine/threonine kinase)
- CXCL13 (C-X-C motif chemokine ligand 13)
- CXCL9 (C-X-C motif chemokine ligand 9)
- DLGAP5 (DLG associated protein 5)
- DLK1 (delta like non-canonical Notch ligand 1)
- FGFR3 (fibroblast growth factor receptor 3)
- HMG20B (high mobility group 20B)
- HMMR (hyaluronan mediated motility receptor)
- HOPX (HOP homeobox)
- ID1 (inhibitor of DNA binding 1)
- IDO1 (indoleamine 2,3-dioxygenase 1)
- IGHD (immunoglobulin heavy constant delta)
- IGHM (immunoglobulin heavy constant mu)
- IGKC (immunoglobulin kappa constant)
- IGKV1-5 (immunoglobulin kappa variable 1-5)
- IGL (immunoglobulin lambda locus)
- IGLJ3 (immunoglobulin lambda joining 3)
- IGLL3P (immunoglobulin lambda like polypeptide 3, pseudogene)
- IGLV2-23 (immunoglobulin lambda variable 2-23)
- JCHAIN (joining chain of multimeric IgA and IgM)
- KIF11 (kinesin family member 11)
- KIF14 (kinesin family member 14)
- KIF18B (kinesin family member 18B)
- KIF20A (kinesin family member 20A)
- KIF2C (kinesin family member 2C)
- KRT17 (keratin 17)
- LDOC1 (LDOC1 regulator of NFKB signaling)
- LMNB2 (lamin B2)
- LMO4 (LIM domain only 4)
- MEF2C (myocyte enhancer factor 2C)
- MKI67 (marker of proliferation Ki-67)
- MYBL1 (MYB proto-oncogene like 1)
- NEB (nebulin)
- NEK2 (NIMA related kinase 2)
- NTS (neurotensin)
- PHACTR2 (phosphatase and actin regulator 2)
- PLK1 (polo like kinase 1)
- PLS3 (plastin 3)
- PROM1 (prominin 1)
- QKI (QKI, KH domain containing RNA binding)
- SERPINI1 (serpin family I member 1)
- SLC6A8 (solute carrier family 6 member 8)
- TLE1 (TLE family member 1, transcriptional corepressor)
- TPX2 (TPX2 microtubule nucleation factor)
- TTK (TTK protein kinase)
- WARS1 (tryptophanyl-tRNA synthetase 1)
- XIST (X inactive specific transcript)

Decreased expression (31):
- ADH1C (alcohol dehydrogenase 1C (class I), gamma polypeptide)
- AHCY (adenosylhomocysteinase)
- ALDH1A3 (aldehyde dehydrogenase 1 family member A3)
- ANXA2 (annexin A2)
- BIK (BCL2 interacting killer)
- CCN2 (cellular communication network factor 2)
- CDH2 (cadherin 2)
- CDK6 (cyclin dependent kinase 6)
- CFI (complement factor I)
- DDX3Y (DEAD-box helicase 3 Y-linked)
- EIF1AY (eukaryotic translation initiation factor 1A Y-linked)
- F12 (coagulation factor XII)
- FADS1 (fatty acid desaturase 1)
- FAS (Fas cell surface death receptor)
- IGFBP2 (insulin like growth factor binding protein 2)
- KDM5D (lysine demethylase 5D)
- KRT19 (keratin 19)
- LDLR (low density lipoprotein receptor)
- NET1 (neuroepithelial cell transforming 1)
- NME4 (NME/NM23 nucleoside diphosphate kinase 4)
- PLA2G2A (phospholipase A2 group IIA)
- PLAT (plasminogen activator, tissue type)
- PRR7 (proline rich 7, synaptic)
- RAP1GAP (RAP1 GTPase activating protein)
- RGS10 (regulator of G protein signaling 10)
- SLC1A1 (solute carrier family 1 member 1)
- SORD (sorbitol dehydrogenase)
- SPDEF (SAM pointed domain containing ETS transcription factor)
- SYBU (syntabulin)
- TFRC (transferrin receptor)
- TSPAN7 (tetraspanin 7)
